# IDH1

Organism: Homo sapiens
Source: Harmonizome dataset LINCS L1000 CMAP CRISPR Knockout Consensus Signatures
Set type: gene perturbation
Association: gene-gene associations by differential expression of gene A following perturbation of gene B
Measurement: gene expression by L1000 assay

isocitrate dehydrogenase 1 (NADP+), soluble. Isocitrate dehydrogenases catalyze the oxidative decarboxylation of isocitrate to 2-oxoglutarate. These enzymes belong to two distinct subclasses, one of which utilizes NAD(+) as the electron acceptor and the other NADP(+). Five isocitrate dehydrogenases have been reported: three NAD(+)-dependent isocitrate dehydrogenases, which localize to the mitochondrial matrix, and two NADP(+)-dependent isocitrate dehydrogenases, one of which is mitochondrial and the other predominantly cytosolic. Each NADP(+)-dependent isozyme is a homodimer. The protein encoded by this gene is the NADP(+)-dependent isocitrate dehydrogenase found in the cytoplasm and peroxisomes. It contains the PTS-1 peroxisomal targeting signal sequence. The presence of this enzyme in peroxisomes suggests roles in the regeneration of NADPH for intraperoxisomal reductions, such as the conversion of 2, 4-dienoyl-CoAs to 3-enoyl-CoAs, as well as in peroxisomal reactions that consume 2-oxoglutarate, namely the alpha-hydroxylation of phytanic acid. The cytoplasmic enzyme serves a significant role in cytoplasmic NADPH production. Alternatively spliced transcript variants encoding the same protein have been found for this gene. [provided by RefSeq, Sep 2013] (NCBI Entrez Gene Database, 3417)

Increased expression (249):
S100A8, S100A9, CSTA, CHAC1, CA2, S100P, S100A12, ENPP2, KRT14, LCN2, GJA1, CXCL5, ADM, TFRC, LY96, TNNT1, SRGN, MMP1, ANXA1, PI3, KRT16, G0S2, KRT17, S100A7, AKR1C3,
AKR1B10, EMX2, KLK10, KRT23, IL1R2, RGS13, ELANE, ITGAE, CRISP3, GABRP, SPRR1A, HBB, ALDH1A1, EVI2A, TCN1, FABP4, KRT6A, CKS2, AMIGO2, MAGEA3, PLK1, NDUFB5, BCL2A1, MARCKS, SLPI,
STC2, EREG, SPRR3, CXCL1, PITX1, KRT13, GCA, TPM4, MGAM, CXCL8, CFD, STXBP2, CAV1, LTF, IL15, TM4SF20, CAV2, COMMD8, SERPINB1, TRIM29, ATP5MJ, CXCL6, MAD2L1, VCAM1, GUCY2C,
KRT19, SST, CXCL13, KLK6, SLC2A5, MPO, DCK, SERPINB5, SGK1, GCH1, MMP3, MNAT1, ATP6V1D, WARS1, ASNS, EEF1A2, SERPINB2, LYPLA1, MDFIC, PERP, RASGRP1, SPRR1B, GULP1, UPP1, CSF2RB,
RHCG, DEFA4, IL1RN, PITX3, IDO1, CYB5R4, MYRF, GOLT1B, MMP12, MID1IP1, ZEB2, RHOBTB1, IL33R, P2RX5, MMP10, NXT2, CRCT1, KRT15, MYBPC1, MORC4, MME, CD200, CCK, SLC31A2, GNG11,
DRC9, KRT6B, KRT5, BICC1, RGCC, EMC6, CALB2, PPP2R3C, TOX, RGS4, GALNT3, KRT7, ACTA2, SKIC8, SPINT2, STEAP1, NUP37, MS4A1, TRIM16, CKS1B, LOXL2, SYNGR2, WTAP, IL32, CD40,
CDKN3, PDCD10, DSG3, LXN, UPK1B, PSMD10, CDCA4, PKM, CSRP3, WWC1, PDZK1IP1, SLFN12, HPRT1, ZFAND1, TGM1, MBOAT2, CEACAM8, DKK1, MRPS12, CPA3, CITED2, OLFM4, RIMBP2, COXFA4L2, FABP5,
SNX7, HSPA2, GPNMB, ZDHHC13, SERPINB3, DEFB1, TAX1BP3, CLEC2B, TPM2, MS4A3, CD34, PRTN3, MB, MYH2, RSL24D1, ADAMDEC1, SNX3, VBP1, GZMB, GREM1, KCNJ2, ANXA4, CXCL9, TUBB6, RRAGD,
AK4, DAD1, WNT5A, HPGD, VPS72, VNN1, VLDLR, DHRS9, CEBPG, CAMP, BANK1, MMP11, FXYD3, LSM5, HTRA1, CAPZA2, CALML3, MRPL12, TMPRSS11D, STX7, SLC25A46, FZD6, GATA6, LOX, TM4SF1,
LYPD3, LYZ, ZNHIT3, PLCL2, MRPL19, TRAM1, MCTP1, SNRPD2, ADIRF, EGLN3, LDB3, CLIC2, ADA, IFT20, TNFAIP6, PPIF, SNAPC1, CLC, MMP9, COMMD3, EXOSC5, TFEC, MCUB, CLDN10

Decreased expression (250):
MGP, IFI6, APOD, ABAT, DEGS1, TUBB2B, RPS4Y1, MX1, IFI44L, HMGCS1, SIRT3, BPHL, IGFBP5, APLP2, BCHE, LEF1, COLEC12, ISG15, SYBU, IFIT1, TCTA, PBX3, LRP4, GNAS, KCND3,
NVL, PRUNE2, REEP1, TIMP3, COL9A3, LMO3, SLC26A2, NFIB, SC5D, TXNIP, KDM5D, ITPRID2, DCLK1, FN1, EXPH5, DHFR, EIF1AY, OAS1, PCP4, A2M, RRAGA, CALCA, CD81, NAV2, CYP2B6,
SPARC, COL9A2, SRPX, GAL, TGFBI, MAOA, PTCH1, APOA2, SORL1, IGFBP2, RXRA, LGALS3BP, SNX1, PER3, OAS3, CP, CNPY3, NOTCH2NLA, NBPF10, GANAB, CD320, KANK1, FABP1, H2AZ2, PTPRN2,
ZBTB20, SELENOP, ARHGDIB, EIF5A, RNF43, ERBB3, SOX11, ADCY1, FRS2, MAP1B, ATP2B4, NFATC3, AEBP1, MATN2, IRS2, KANK2, SDC3, CYP39A1, ENPP1, RAPSN, FCGBP, CLDN3, DUSP4, SORBS1, ZIC1,
RERE, IRF7, ACAT1, CYFIP2, C4BPA, AHSG, TMT1A, ABHD2, SRPRA, TMEM255A, SERPINA3, TRIM9, FXYD6, PER1, FAXDC2, SFTPA2, ADGRA3, SFTPC, THBS4, GLUL, LPP, PLEKHB1, SERPINF1, GSTT1, SERINC5,
PCDH9, METRN, TUBB2A, CXADR, PCYOX1, DHDDS, HAUS2, EI24, ANXA6, PTPRZ1, CXCL14, SIDT2, SPOCK1, PCCA, AMACR, SCUBE2, PYGL, TOMM20, IVD, TIMM17B, TRAPPC3, TGFBR3, RTN1, KIF1B, CPVL,
BPIFA1, SRSF4, SLIT2, NPIPB3, CLSTN1, TCF7, MTARC1, HEATR1, ALB, HPN, IRF9, FBXW12, SPRED2, NRN1, GNA14, PON3, RBPMS, NUCKS1, UBE4A, SMARCC2, FKBP5, SLC4A4, NOTCH2, WEE1, CD9,
ABCC3, BST2, MPPED2, RGN, PSD3, MX2, HERC6, TENM1, TAOK3, TUBA1A, ALDH1A3, SATB2, ZBTB16, MXRA5, HIP1, ASCL1, CEACAM5, MAOB, SMARCA1, F3, PTP4A2, HSD17B4, ITIH2, SERPINC1, THOC2,
IFI44, PRKCA, RETREG1, CD99, DKFZP586I1420, ACAD8, STK10, TTC39A, CYP1A1, MCCC2, ACOX2, LAMA4, DENND5A, STK26, RNF128, ZC3HAV1, CYP2E1, OLFM1, MAFB, MLEC, NAP1L4, CTR9, SYT17, USP47, MDM2,
CYP1A2, COBL, MYO10, RBPJ, SFTPB, RET, USP18, BARD1, GNMT, SUCO, REPIN1, ATP6V0E2, TENT5A, TACC2, ACSL5, CSAD, ZNF91, HNRNPA3, NID2, BEX1, EIF4H, ARHGAP29, CBS, ACSL3, SORBS2

Link: https://ncbi.nlm.nih.gov/gene/3417
